OE-50-VB46_10uM
Homo sapiens, Harmonizome dataset NIBR DRUG-seq U2OS MoA Box Gene Expression Profiles

Dose=10uM, 4-hydroxy7-(1-hydroxy-2-{2-[4-(4-phenyl-butoxy)-phenyl]-ethylamino}-ethyl)-3H-benzothiazol-2-one, beta2-Adrenoceptor Agonists targeting ADRB2 (Novartis, 9805095)

Link: https://pubchem.ncbi.nlm.nih.gov/compound/9805095
Set type: drug perturbation
Association: gene-drug perturbation associations by differential expression of gene following drug perturbation
Measurement: gene expression by RNA-seq

Increased expression (33):
SCD CIB1 DDIT4 RPL37 RPL31 MVD SH3D19 PGK1 FKBP1A FDFT1 PGP FDPS AP1M2 NNMT SERP1 ERG28 DHCR7 TIMM8B VAPA MYL6 LMBR1 TMEM97 PPDPF C12orf57 TPT1
IL18 SOAT2 ACSS2 TIE1 MANBAL TPI1 SMYD3 FADS2

Decreased expression (10):
- TAGLN (transgelin)
- DTX3 (deltex E3 ubiquitin ligase 3)
- PDLIM1 (PDZ and LIM domain 1)
- CDH2 (cadherin 2)
- SRSF2 (serine and arginine rich splicing factor 2)
- SNCG (synuclein gamma)
- COL1A1 (collagen type I alpha 1 chain)
- RPL32 (ribosomal protein L32)
- SPACA6 (sperm acrosome associated 6)
- UBA1 (ubiquitin like modifier activating enzyme 1)
